Organism: Homo sapiens
Source: Harmonizome dataset CM4AI KOLF21J CRISPRi Gene Perturbation Atlas
Set type: gene perturbation
Association: gene-gene perturbation associations by differential expression of gene A following perturbation of gene B
Measurement: gene expression by RNA-seq

Increased expression (270):
PLET1 BTC DAPL1 EPOP NIBAN3 TOPAZ1 ACSBG2 OR14A16 KCNS1 ZNF527 TRPM2 C11orf86 IL1R1 HSPA1L IL11 CYP3A4 SLC22A25 KCNC2 NPM2 AKAP5 ST8SIA4 TXLNB IGFL2 AMBP FNDC11
AXDND1 TBX18 CCNB3 HRH3 TCHH OSGIN1 PRICKLE4 OR7A10 CD274 CD6 SOX18 SCG2 AKR1C2 GSTM5 HBA1 CD68 CPB2 MAGED4 ANKK1 S100A1 MISP CRYGN LBX2 ATOH7 THSD1
CSNK2A3 MYL7 RGPD4 TMEM70 CSMD2 CD300A SULT1A4 XCL2 TUBB3 MFAP5 OR51D1 CXCL2 ABCG4 F7 GUCY2F C1orf141 FAM181B SPMIP9 RTL5 PLPP4 SMIM38 FAM237B SQOR OTOA ST6GALNAC2
FKBP6 PNLIPRP1 MGAT4D FLACC1 DEFB131B LINC02268 ZNF606-AS1 CPNE8-AS1 RPS21-DT NHERF4 C1orf232 SMIM35 TEX13D CPHXL GSTT4 BDKRB2 GC FCMR GJD2 NPFF MIP CBLN3 TMIE PTPRH GGT5
CYP26C1 P2RY2 GJA5 CCR7 MS4A13 MAGIX SPATC1 ATP4B DYNLRB2 SLC22A8 NDP LTB NPIPB8 FRK VCX3B HLX PCDHGB5 BTNL9 WFDC6 ADAM2 EMP1 MCCD1 PATE2 P2RY13 SPATA31F3
CD86 SLC51B TSKS LRRC31 CER1 CLCNKA SLC22A24 CARNS1 BTNL8 ENDOU CCDC152 C14orf93 MORC1 TIGIT CTAGE15 CHRFAM7A UBQLNL TNR ACSM4 BPIFB1 MC5R SERPINB10 CARD9 PSORS1C1 RGS4
RELN RIN1 C11orf42 SERPINB7 KCNA7 ESPNL PCDHAC2 GBX2 MEIG1 CCDC78 FGF8 GCNT3 MIXL1 PTCH2 RAMP3 SLC22A7 FGD2 CACNG3 LPA OCM COL9A2 ANKRD55 ADAM29 SCNN1D CEACAM20
RAB7B PDCD1LG2 HIC1 POPDC2 C1orf105 LYPD5 PRTN3 GSTA2 MYOZ2 CYB5A NOP10 TANGO6 PAPOLG AMN1 PRCD JPH4 TUBB PEBP1 NEBL CCDC117 ZPR1 ATP6V1A DDX43 C2CD2L JPH2
RRS1 UNC79 XPO4 PTOV1 GPR87 TMEM161A MAP3K9 C6orf52 IL4R PPP2R5E LCA5L TCEAL8 AIMP1 RIOK1 SPDYE5 TMEM17 ZNF600 PRXL2A TPRN BUB1B ZFP36L2 STAR RPS2 TSKU POGLUT2
RHOA IRF2BP2 ZNF334 UQCRFS1 AGBL5 ARF3 UTP18 MPDU1 ASMTL HSP90AA1 TMEM65 HAUS7 EIF4H DCC STAT1 RASEF ADAMTS10 COX7C TPT1 TTC7B AP2B1 DCTN2 VCPIP1 TRDMT1 CEP170
CDC42EP2 CPAP SLC25A17 COLGALT2 PSMA2 MMP9 NUFIP1 PRMT8 CPSF4 RPL22L1 ENKUR EIF3B TMEM81 CHP2 S1PR1 RAB33A PRB3 FAM43B MROH6 BCL3

Decreased expression (121):
- CD200R1L (CD200 receptor 1 like)
- SMPDL3A (sphingomyelin phosphodiesterase acid like 3A)
- SLC25A20 (solute carrier family 25 member 20)
- STYK1 (STY kinase 1)
- TAS2R30 (taste 2 receptor member 30)
- CCL28 (C-C motif chemokine ligand 28)
- OAS3 (2'-5'-oligoadenylate synthetase 3)
- PTPRQ (protein tyrosine phosphatase receptor type Q)
- PTPRK (protein tyrosine phosphatase receptor type K)
- MANEAL (mannosidase endo-alpha like)
- MAG (myelin associated glycoprotein)
- HOGA1 (4-hydroxy-2-oxoglutarate aldolase 1)
- ZNF491 (zinc finger protein 491)
- IKZF3 (IKAROS family zinc finger 3)
- CNTN2 (contactin 2)
- PCDHGA12 (protocadherin gamma subfamily A, 12)
- SCIN (scinderin)
- SMC1B (structural maintenance of chromosomes 1B)
- RGL3 (ral guanine nucleotide dissociation stimulator like 3)
- LANCL3 (LanC like family member 3)
- C11orf87 (chromosome 11 open reading frame 87)
- MED10 (mediator complex subunit 10)
- TKTL1 (transketolase like 1)
- DEGS2 (delta 4-desaturase, sphingolipid 2)
- KLF1 (KLF transcription factor 1)
- ARHGAP4 (Rho GTPase activating protein 4)
- IQGAP3 (IQ motif containing GTPase activating protein 3)
- RIBC1 (RIB43A domain with coiled-coils 1)
- LDLRAD2 (low density lipoprotein receptor class A domain containing 2)
- POM121L2 (POM121 transmembrane nucleoporin like 2)
- BGN (biglycan)
- ADAM12 (ADAM metallopeptidase domain 12)
- DEPP1 (DEPP autophagy regulator 1)
- UBE2L5 (ubiquitin conjugating enzyme E2 L5)
- AMN (amnion associated transmembrane protein)
- PGLYRP1 (peptidoglycan recognition protein 1)
- TRHDE (thyrotropin releasing hormone degrading enzyme)
- ZFP92 (ZFP92 zinc finger protein)
- CDK3 (cyclin dependent kinase 3)
- KCTD21 (potassium channel tetramerization domain containing 21)
- MBLAC1 (metallo-beta-lactamase domain containing 1)
- PRRT4 (proline rich transmembrane protein 4)
- CDH15 (cadherin 15)
- MICU2 (mitochondrial calcium uptake 2)
- TMBIM1 (transmembrane BAX inhibitor motif containing 1)
- AMD1 (adenosylmethionine decarboxylase 1)
- FBN2 (fibrillin 2)
- RUBCN (rubicon autophagy regulator)
- LNP1 (leukemia NUP98 fusion partner 1)
- TIPRL (TOR signaling pathway regulator)
- FIGN (fidgetin, microtubule severing factor)
- POGZ (pogo transposable element derived with ZNF domain)
- NEURL1 (neuralized E3 ubiquitin protein ligase 1)
- ARHGEF25 (Rho guanine nucleotide exchange factor 25)
- MEDAG (mesenteric estrogen dependent adipogenesis)
- GABRR3 (gamma-aminobutyric acid type A receptor subunit rho3)
- WASHC2C (WASH complex subunit 2C)
- DLGAP4 (DLG associated protein 4)
- HIPK3 (homeodomain interacting protein kinase 3)
- CMC2 (C-X9-C motif containing 2)
- PSMB6 (proteasome 20S subunit beta 6)
- TXNL4B (thioredoxin like 4B)
- TTC4 (tetratricopeptide repeat domain 4)
- CEND1 (cell cycle exit and neuronal differentiation 1)
- MAPKAP1 (MAPK associated protein 1)
- TUBA4A (tubulin alpha 4a)
- LRRC4 (leucine rich repeat containing 4)
- NTN4 (netrin 4)
- CDON (cell adhesion associated, oncogene regulated)
- CFAP100 (cilia and flagella associated protein 100)
- SPTB (spectrin beta, erythrocytic)
- INSL3 (insulin like 3)
- GRK7 (G protein-coupled receptor kinase 7)
- PCCB (propionyl-CoA carboxylase subunit beta)
- H4C8 (H4 clustered histone 8)
- SRPK2 (SRSF protein kinase 2)
- SH2D4A (SH2 domain containing 4A)
- HDAC4 (histone deacetylase 4)
- POLDIP3 (DNA polymerase delta interacting protein 3)
- ATP2A1 (ATPase sarcoplasmic/endoplasmic reticulum Ca2+ transporting 1)
- VSTM5 (V-set and transmembrane domain containing 5)
- FLT4 (fms related receptor tyrosine kinase 4)
- ZBTB32 (zinc finger and BTB domain containing 32)
- ALG13 (ALG13 UDP-N-acetylglucosaminyltransferase subunit)
- GABRA2 (gamma-aminobutyric acid type A receptor subunit alpha2)
- DAPK3 (death associated protein kinase 3)
- BCLAF3 (BCLAF1 and THRAP3 family member 3)
- HS6ST3 (heparan sulfate 6-O-sulfotransferase 3)
- TBK1 (TANK binding kinase 1)
- RAB5C (RAB5C, member RAS oncogene family)
- SRSF6 (serine and arginine rich splicing factor 6)
- SEC23B (SEC23 homolog B, COPII component)
- LAMA5 (laminin subunit alpha 5)
- AJUBA (ajuba LIM protein)
- PCDH20 (protocadherin 20)
- DENND2D (DENN domain containing 2D)
- MADCAM1 (mucosal vascular addressin cell adhesion molecule 1)
- FOXO6 (forkhead box O6)
- RFESD (Rieske Fe-S domain containing)
- SPEF2 (sperm flagellar and cilia associated 2)
- C1orf53 (chromosome 1 open reading frame 53)
- FANCD2OS (FANCD2 opposite strand)
- KCNQ4 (potassium voltage-gated channel subfamily Q member 4)
- CALN1 (calneuron 1)
- GINS2 (GINS complex subunit 2)
- CENPP (centromere protein P)
- SMC5 (structural maintenance of chromosomes 5)
- APP (amyloid beta precursor protein)
- PEX1 (peroxisomal biogenesis factor 1)
- CDHR3 (cadherin related family member 3)
- EID2B (EP300 interacting inhibitor of differentiation 2B)
- ZSWIM1 (zinc finger SWIM-type containing 1)
- CDC25A (cell division cycle 25A)
- DAG1 (dystroglycan 1)
- EMC6 (ER membrane protein complex subunit 6)
- PAIP2 (poly(A) binding protein interacting protein 2)
- CHRM5 (cholinergic receptor muscarinic 5)
- RCN3 (reticulocalbin 3)
- SLC35F2 (solute carrier family 35 member F2)
- PPP2R2C (protein phosphatase 2 regulatory subunit Bgamma)
- SETD1B (SET domain containing 1B, histone lysine methyltransferase)

Set: CCS
copper chaperone for superoxide dismutase. Copper chaperone for superoxide dismutase specifically delivers Cu to copper/zinc superoxide dismutase and may activate copper/zinc superoxide dismutase through direct insertion of the Cu cofactor. [provided by RefSeq, Jul 2008] (NCBI Entrez Gene Database, 9973)
